Organism: Homo sapiens
Source: Enrichr library LINCS L1000 Chem Pert
Set type: genes differentially expressed after treatment with a drug or compound
Resource: https://clue.io/

Up-regulated or higher (117):
KRT4 NTRK2 RAB3GAP2 KLK13 H2AX FERMT2 EID1 BAHCC1 MPP3 ATP2B1 INPP5D ADAM17 TBC1D1 DTX2 TCF12 CDKN1C PRDM5 RGS9 SRCAP LIMCH1 PPP2R5D SHTN1 HAX1 CDC14A KDELR2
WSB2 KLHL27 NRXN3 ULK2 IGFALS LGR4 ABCC6 ADCY9 PMEPA1 AGER MAB21L1 KRIT1 HSPG2 ALG12 CLCNKB IKBKB MSX1 TM4SF1 ID4 MFNG ACAA2 INPP5B HUS1 APOA1 AFF1
UMPS MVB12B IFNW1 PLA2G2E ANK2 CAPN10 BCL6 GABBR2 PIP4K2A COPZ1 RETSAT DLEC1 CYP1A2 ERG IGF2R DICER1 ASAP2 BBIP1 PBX1 PRAMEF12 PRDM4 DNPH1 KNOP1 ARHGAP22 LOC145678
ITIH4 KIF15 COCH GNAO1 KIF22 KRT16 LOX NOTCH2 APOBEC3A HAVCR1 PRAMEF11 ARHGAP19 TBX10 CLOCK YRDC HTR3A PHC1 NUDT2 MAPRE3 NR4A2 TAF1D NOS2 PTMA ESR1 F3
IL22RA1 DPT TM9SF1 SEC63 NEU2 PIN1P1 ID3 KCNQ2 PPIA DTNA KLRC3 IPPK KDM4A WNT7A PPFIBP2 HBB IFI44L

Down-regulated or lower (158):
CHD3, CD84, DEGS1, BASP1, CHMP6, PVRIG, COPB2, GTF3C2, JMJD6, DFFA, ABCF1, BTC, CAPNS1, HLTF, ASMT, ANXA11, HARS1, ABO, RPN1, ASGR2, TSR3, DNAJA3, HIKESHI, ARHGAP28, PAK6,
ARHGAP25, CCND3, CAMKK2, ANKRD55, CARMIL1, HEBP1, HSPH1, HLF, EGFR, CYLD, USP14, ZSCAN16, CEP112, OXSR1, C2, MNAT1, ADCK2, ARID5B, BABAM2, CALCA, ATF6, CIAO3, ABLIM1, ZNF862, ERAP1,
EDNRB, CPNE3, ATP2A3, HAND2, GNG11, ADAM10, ZSCAN12, EXOC3, AGRP, DCBLD2, HTR3B, TMCO1, PLXND1, APOO, CREB3L1, CD3G, ZNF91, CYP27B1, ZNF586, IGHM, ICAM3, OXA1L, SORBS3, CYP4A11, ANGPTL2,
GNPDA1, HS3ST1, ACAT1, FAM13A, DNALI1, TIMP2, ANXA5, HROB, RAB3GAP1, NUP93, KLHL21, ARIH2, EZH1, APOE, HADH, STAT3, ACO2, MELK, AOAH, NREP, CRYZ, CDC25B, FTCD, CD86, SKIC2,
GALNT2, TSPAN3, BIN3-IT1, CCHCR1, COL8A1, ARHGEF3, PSMD2, CAT, FUBP3, HSP90AB1, ATP2C1, DSG2, TCEA2, BAD, EID1, FKBP4, SESN1, TMEM97, SQOR, DAXX, ARG2, DHRS2, BSPRY, STAT5B, ELF5,
ATG9A, ADGRG3, PSMB10, EML3, CAPRIN1, CSN3, ATP6V1D, PHGDH, TASOR2, EED, ANKRD36BP2, CA12, CDC14B, CD4, FOXC2, DECR1, AQP4, DYRK1B, SMNDC1, CMPK1, GTPBP1, CASP3, NUSAP1, SLC25A14, FLNB,
ALDOC, SPAG7, FBRS, EEF1D, AGK, CHTOP, IPO13, HDGFL3

Set: CPC012 MCF7 24H-BRD-K72238567-10.0
